# CPC014 MCF7 6H-BRD-K04923131-10.0

Organism: Homo sapiens
Source: Enrichr library LINCS L1000 Chem Pert
Set type: genes differentially expressed after treatment with a drug or compound
Resource: https://clue.io/

Up-regulated or higher (61):
- ADCY2 (adenylate cyclase 2)
- AKR1C3 (aldo-keto reductase family 1 member C3)
- ALMS1 (ALMS1 centrosome and basal body associated protein)
- AMDHD2 (amidohydrolase domain containing 2)
- ARID5A (AT-rich interaction domain 5A)
- ASRGL1 (asparaginase and isoaspartyl peptidase 1)
- ATOSB (atos homolog B)
- ATP11B (ATPase phospholipid transporting 11B (putative))
- ATP2B1 (ATPase plasma membrane Ca2+ transporting 1)
- ATP2B3 (ATPase plasma membrane Ca2+ transporting 3)
- BCR (BCR activator of RhoGEF and GTPase)
- BNIP3L (BCL2 interacting protein 3 like)
- CAPG (capping actin protein, gelsolin like)
- CARMIL1 (capping protein regulator and myosin 1 linker 1)
- CCL5 (C-C motif chemokine ligand 5)
- CCN2 (cellular communication network factor 2)
- CD59 (CD59 molecule (CD59 blood group))
- CDHR1 (cadherin related family member 1)
- COL8A2 (collagen type VIII alpha 2 chain)
- DIPK2B (divergent protein kinase domain 2B)
- DLEC1 (DLEC1 cilia and flagella associated protein)
- DNAI2 (dynein axonemal intermediate chain 2)
- DYNC2LI1 (dynein cytoplasmic 2 light intermediate chain 1)
- EHMT1 (euchromatic histone lysine methyltransferase 1)
- ENDOU (endonuclease, poly(U) specific)
- ERLIN1 (ER lipid raft associated 1)
- ESR1 (estrogen receptor 1)
- ETV5 (ETS variant transcription factor 5)
- FAIM (Fas apoptotic inhibitory molecule)
- FAM234B (family with sequence similarity 234 member B)
- FOS (Fos proto-oncogene, AP-1 transcription factor subunit)
- GNAT3 (G protein subunit alpha transducin 3)
- GRID2 (glutamate ionotropic receptor delta type subunit 2)
- HDC (histidine decarboxylase)
- HMBS (hydroxymethylbilane synthase)
- HNRNPL (heterogeneous nuclear ribonucleoprotein L)
- ITGA8 (integrin subunit alpha 8)
- JPT2 (Jupiter microtubule associated homolog 2)
- KAZN (kazrin, periplakin interacting protein)
- KDM6A (lysine demethylase 6A)
- KRIT1 (KRIT1 ankyrin repeat containing)
- KRT5 (keratin 5)
- LOX (lysyl oxidase)
- NR0B1 (nuclear receptor subfamily 0 group B member 1)
- NR0B2 (nuclear receptor subfamily 0 group B member 2)
- PECR (peroxisomal trans-2-enoyl-CoA reductase)
- PNLIPRP2 (pancreatic lipase related protein 2 (gene/pseudogene))
- PRPH (peripherin)
- PTK2B (protein tyrosine kinase 2 beta)
- SHTN1 (shootin 1)
- SLC27A3 (solute carrier family 27 member 3)
- SPEN (spen family transcriptional repressor)
- SSBP2 (single stranded DNA binding protein 2)
- SYK (spleen associated tyrosine kinase)
- TBC1D1 (TBC1 domain family member 1)
- URI1 (URI1 prefoldin like chaperone)
- XPNPEP2 (X-prolyl aminopeptidase 2)
- ZWILCH (zwilch kinetochore protein)
- ZWINT (ZW10 interacting kinetochore protein)
- ZXDB (zinc finger X-linked duplicated B)
- ZXDC (ZXD family zinc finger C)

Down-regulated or lower (71):
DUSP14, CRYZ, ARMC8, LSR, TFDP1, KRT10, DOP1A, ANKRD27, APPBP2, PCM1, HNRNPDL, CLTC, BSPRY, ARL3, FRAT1, GPATCH3, BABAM2, CHD7, EGFR, CAPRIN1, IGHM, DENND1C, ASB1, ANO10, ASB8,
DPP3, CCDC40, BECN1, FLJ11292, AOAH, APOC1, ZNF586, CHRNG, ATP6V0E1, ATG12, ATIC, BCAR3, ASGR1, FH, FRAT2, BTN3A3, B3GNT1, CCDC59, ITIH3, EHD3, ATP8B4, CCDC33, CDH18, ANKRD2, GULP1,
ABR, APAF1, KIFBP, HSPH1, DCPS, DDX4, CDC16, AMPD1, CTSK, ICAM3, FN1, BTN3A1, FZD9, ADK, HOXA2, CTTN, APBB2, LAGE3, CDH4, PRCP, PHGDH
